LJP009 HT29 24H-GSK-1059615-1.11
Homo sapiens, Enrichr library LINCS L1000 Chem Pert

Set type: genes differentially expressed after treatment with a drug or compound
Resource: https://clue.io/

Up-regulated or higher (50):
- AOC1 (amine oxidase copper containing 1)
- AZU1 (azurocidin 1)
- BEX1 (brain expressed X-linked 1)
- BIK (BCL2 interacting killer)
- CD24 (CD24 molecule)
- CFB (complement factor B)
- CP (ceruloplasmin)
- DEFB1 (defensin beta 1)
- ERBB3 (erb-b2 receptor tyrosine kinase 3)
- FCGBP (Fc gamma binding protein)
- FOXO4 (forkhead box O4)
- GAS6 (growth arrest specific 6)
- GOLGA8A (golgin A8 family member A)
- GOLGA8H (golgin A8 family member H)
- H3-3B (H3.3 histone B)
- IFI44L (interferon induced protein 44 like)
- IFITM1 (interferon induced transmembrane protein 1)
- INSR (insulin receptor)
- IRS2 (insulin receptor substrate 2)
- ITM2C (integral membrane protein 2C)
- KDELR2 (KDEL endoplasmic reticulum protein retention receptor 2)
- KLF5 (KLF transcription factor 5)
- LCN2 (lipocalin 2)
- MFAP5 (microfibril associated protein 5)
- MX2 (MX dynamin like GTPase 2)
- MXI1 (MAX interactor 1, dimerization protein)
- MYH14 (myosin heavy chain 14)
- NDRG1 (N-myc downstream regulated 1)
- NIPSNAP1 (nipsnap homolog 1)
- NUPR1 (nuclear protein 1, transcriptional regulator)
- PDZK1IP1 (PDZK1 interacting protein 1)
- PHYH (phytanoyl-CoA 2-hydroxylase)
- PPIC (peptidylprolyl isomerase C)
- PROM1 (prominin 1)
- QPCT (glutaminyl-peptide cyclotransferase)
- RABAC1 (Rab acceptor 1)
- RAP1GAP (RAP1 GTPase activating protein)
- RNASE1 (ribonuclease A family member 1, pancreatic)
- RPL31 (ribosomal protein L31)
- SCAND1 (SCAN domain containing 1)
- SOX4 (SRY-box transcription factor 4)
- SPINK4 (serine peptidase inhibitor Kazal type 4)
- SPINT1 (serine peptidase inhibitor, Kunitz type 1)
- SPINT2 (serine peptidase inhibitor, Kunitz type 2)
- SULT1C2 (sulfotransferase family 1C member 2)
- SYNE2 (spectrin repeat containing nuclear envelope protein 2)
- TNFSF10 (TNF superfamily member 10)
- TST (thiosulfate sulfurtransferase)
- VIM (vimentin)
- YPEL5 (yippee like 5)

Down-regulated or lower (38):
SCGB2A2, CCND2, CYTL1, FOSL1, PDZK1, GATA3, LEF1, GLIPR1, PRPF4, IDI1, GLRX2, C6orf62, DLC1, ISOC1, GPX3, ENC1, COL4A2, ACP3, COL5A2, CHST15, VDAC1, BCAT1, LYPLA1, WDR1, CCNA2,
FABP5, CAV1, IARS1, LTF, FHL1, CDC20, GRWD1, PEA15, PHLDA1, TWF1, HBB, RAD23B, ODC1
